# Increased/decreased resistance to virus in Vero-E6|VERO C1008, Virus: HKU5-SARS-CoV-1-S ( bat CoV HKU5 expressing the SARS-CoV-1 spike) 0.1 MOI

Organism: Chlorocebus sabaeus
Source: BioGRID ORCS
Library: CRISPRn subpool library (CP1564) (Wilen, 2020) (CRISPRn, knockout, Cas9-v2)
Format: Pool, positive and negative selection
Genes scored: 729
Analysis: Delta Z scores
Hit criterion: Score.1 (Z-score) > 2.17 OR Score.1 (Z-score) < -2.17
Study: Wei J (2020), PMID 33147444

The viral screen identified genes that confer resistance (pro-viral) or sensitization (anti-viral) when targeted by sgRNAs, with a minimum FDR of 0.03 for non-targeting controls. These are indicated by a positive Z-score for enrichment (pro-viral genes knocked out) or depletion (anti-viral genes knocked out), respectively.

Hits (210):
ACE2, PCBD1, CTSL, KMT2D, SMARCA4, PHIP, ARID1A, RPS11, STK11, SMARCB1, KDM6A, PHF6, MRPL45, UBXN7, ZC3H15, SMARCE1, RAD54L2, SRRD, OTUD6B, DPF2, HAT1, DYRK1A, TRAF3, EP300, ELOA,
TRIM28, LDB1, PDAP1, SUV39H2, JMJD6, PI4KB, ZNF628, SIK1B, SIK1, HMGB1, TRMT6, RPS11P5, ARL2-SNX15, ARL2, SLC4A4, NAA40, SMARCC1, SPTY2D1, SMARCD2, EIF4G2, IDI2-AS1, DOHH, CAB39, ZFYVE26, HSD17B10,
HMGB1P5, HMGB1P40, HMGB1P10, HMGB1P1, LOC645181, LOC100287653, HMGB1P4, FARS2, EIF3CL, EIF3C, SIAH1, CTU2, H2AZ1, SMAD5, SARS2, DCPS, MRPL32, ACVR1, IDI1P1, PGM3, PARS2, ELMO2, PHC3, DDX1, EMC3,
MRPS33P2, HSCB, PPP1R15B, TPI1P1, GTF2H2B, DPAGT1, MRPL17, ORC4, RING1, TSFM, TBC1D9B, IDI1, KDM2B, MANF, ONE_INTERGENIC_SITE_6, LOC107984655, PFDN5, PMVK, MTG2, ANPEP, MMS19, CCNL1, TWNK, AP2M1, RPS6KB1,
NMT1, OTOL1, MVD, DPM1, MRPL38, POTENTIALLY_ACTIVE_2, SSBP1, RPIA, INACTIVE_6T+_11, LEO1, MAPK1, RBM10, NO_SITE_8, INACTIVE_4T_3, TARDBP, TOPORS, TPI1, EMSY, ID4, TGIF2, EMC7, RAD50, TARDBPP2, PIGV, PPA1,
DDX42, XRCC3, TRIM33, RB1CC1, GATB, KLHDC3, AAGAB, MNAT1, THUMPD1, NDOR1, ZBTB14, SNRNP40, POTENTIALLY_ACTIVE_4, SETDB1, EARS2, ORC3, PPIE, ORC5, IPO5, PPP1R8, G6PD, LOC112268131, DNAJC11, TAF13, PIGA,
LAGE3P1, SRSF7, MATR3, LOC103230584, E2F4, NSMCE3, XRCC2, E2F3, NO_SITE_7, PIGX, CAD, STN1, BPTF, ASF1A, SLC25A26, METTL16, FH, WRAP53, ELL, ADAM17, PGAP2, MED16, PIGH, PIGP, PIGC,
RUNX1, JUN, ASB7, URM1, PIGB, ZNF250, KDM3B, H1-4, NONO, GMPS, KAT14, DAZAP2, RCOR1, PIAS2, TRIP12, HEMK2, DSCC1, UROD, NKRF, FBXO22, FDXR, FBXO42, USP34, PIGO, BIRC6,
UBA6, KDM1A, CABIN1, UBR4, SMARCA5, CHD7, PIAS1, ATRX, ZMYM2, HIRA

Cells: Vero-E6|VERO C1008 (African green monkey kidney cell line)
Setup: Virus Exposure, 7 Days, Virus: HKU5-SARS-CoV-1-S ( bat CoV HKU5 expressing the SARS-CoV-1 spike) 0.1 MOI
Phenotype: response to virus
